TEAD2 (DataSet_02_33)
Homo sapiens, KnockTF

Method: differential expression after knockdown or knockout of a transcription factor or cofactor; direction is not given

Most changed genes, in the source's order (500):
LSP1, LY6G6D, LOC643733, SPOCK1, ALOX15, DGKI, STAB2, COL17A1, ADAMTS1, PKHD1L1, SH3RF2, LPAR6, DPP6, NRCAM, NAALADL2, CLEC7A, PRTG, ATP6V1G2, A2M, PLD5, CYP4X1, EML1, MUC17, ANKRD20A4P, CCDC141,
DCC, SCG2, TMEM108, EPS8, PTPRM, CX3CL1, FAT3, ARNT2, SLC5A9, SEMA3D, SEMA3E, RYR2, CACNG7, ACAN, PKD1L2, OPRM1, PSD3, NPR1, ADAMTSL1, GDPD4, BMP7, ZFP91-CNTF, FCGR3B, ENPP2, SLC47A1,
PRDM16, DENND2A, FREM2, DIP2C, ATP4A, BEST3, PSG4, LY6G6F, TFEC, POU2F3, KCNC2, HMOX1, AMOTL2, RPL31P11, CATSPERB, MAP2, SH2D4B, KCNE1, PAX5, LOC100240735, NCAM1, ATP13A4, SULF1, PARM1, PRSS50,
GSTM5, MRGPRG, LRP2, PHEX, SGCB, AGBL4, OR6M1, SPP1, OR1D2, MSH4, NUAK1, MYO3A, UBASH3B, KRT78, INSYN2B, SPON1, TMEM151A, PCARE, CYP46A1, NECAB2, CGB7, C1QTNF1, LMCD1, ZNF532, KCNQ2,
PAG1, GBP1, LRRN4, PARVG, FBN3, DIO2, CTAGE4, GPR142, FSIP1, RASGRF1, B3GAT1, SLC14A1, HEPACAM, SLC38A3, ARHGEF10L, CNTN5, KLRG2, GPHA2, USH2A, NOS1, CLIP4, EFEMP1, NXPH1, JAM2, DPYSL5,
TUB, WBP2NL, ARMCX4, ZFP57, CCDC68, TRPV5, GNAT2, SLCO5A1, PCDH10, ALPK2, NRXN3, PSORS1C1, RNF183, AQP2, OTOP2, ATL1, TFAP2C, BOLL, SELENOV, TMEM174, TG, SALL4, CACNA1C, NLGN1, CTNNA3,
RANBP17, PALM2AKAP2, TMEM150C, RAET1K, H4C12, CTTNBP2, RPPH1, FLJ21408, RASL12, SORL1, OSR1, FAM171B, GRM2, OR2T5, RARRES1, MCF2L, SSX4B, LOX, MATN4, CCDC40, DMRTB1, SYT8, BMPER, PCSK1, ZHX2,
ALOX12B, CNTN2, SLC22A25, EBF2, PGBD3, HHIPL2, ILDR1, ABCA10, IHO1, SOX7, FAM20C, LOC153910, C4BPB, MDFI, DLX6, TNC, TRPM3, HTR7, RIC3, SHE, ADCY5, HTR1D, ALDH8A1, CHI3L2, KRT17,
MYOF, C1orf210, GNG13, CTRC, ZFP28, KCNQ5, SRGAP3, TLL1, FRMPD1, SIDT1, LIN7A, CUX2, KDR, NOVA1, MKX, TUBA3E, ABCA9, PODN, GRAMD2A, HSF5, CCBE1, EFCAB6, MUC12, KANK3, SCNN1A,
FUT5, PDGFRA, RUNX3, DNAAF8, CPVL, EPHA1, KMO, LRRC2, CMTM7, SAG, SLC22A8, PTPRK, HOPX, C9orf50, ARSI, ARHGEF4, KLHDC8A, FMO1, CCN6, ITK, PPP1R1A, THRSP, LMOD2, MED12L, SLC6A12,
IL12RB1, H4C2, CYP4F2, ESR1, RASGRF2, BCL11A, WDFY4, DSG3, HNF1A, ZMYND15, NR1I2, LPP, PSD2, SCHIP1, CA10, MACROD2, STOX2, NOG, MUC6, PCDHA5, BPESC1, STPG4, KLK15, TBX15, VIPR1,
RNF125, ZNF415, ZAR1L, F3, ACOT1, C2orf78, SPATA31J1, DYNC2H1, MIR17HG, HOXC11, ADAMTSL3, DCST1, LOC100130950, PIK3R5, CLDN3, SLC4A4, DCLK1, SLA, TMEM220, MEIG1, CD300C, LY6G6C, KCNIP3, FHOD3, IKZF2,
MEFV, CD180, CD244, CLDN2, PRKD1, FGF8, CES1, CLDN14, CRB1, TEAD2, SNRPN, MYL7, OPRK1, SLC8A3, MMP9, COL20A1, NR5A2, MAGEA10, USP6, SYNE1, SIX3, ZNF365, GPR65, CDH18, HMGA2,
CACNA2D1, SH3RF1, TGFA, RAPSN, LOXHD1, NSG2, DCLK2, C1QTNF4, JAKMIP2, UMODL1, ITPRID1, TRIML1, MAFB, FOXD4L5, PDGFRB, H1-6, ULK2, PCOLCE2, SAXO5, GNLY, GLB1L3, DNAH12, FBXO39, IGSF22, CCDC149,
SH2D1A, FBXO16, TMEM125, CHST5, CHRNA6, RGS18, ADAM18, CHST6, ZIM2, CDH15, YBX2, LMO3, CARMIL1, GRHL2, MAN1C1, SPTBN5, FNDC7, LGSN, ZNF827, RSPH10B, UNC5D, NEUROG2, MAB21L2, DCAF4L2, SCARA5,
PLEKHA6, SLX1B, PRPS1L1, FBLIM1, TNFRSF25, FBXL16, HEATR4, CNN3, SHROOM2, THSD4, DBIL5P2, HLA-L, CRIP3, ARSD, MEIOC, TMEM130, GPX5, DKKL1, ALPL, CYP19A1, IL6R, CHRNB4, UACA, SLC9A9, COL23A1,
ART3, NRP1, IL13, ITGAL, PHOSPHO1, SIGLEC5, IPCEF1, SEPTIN3, KLHL4, SULT2A1, PPARGC1A, PLEKHG1, MYOT, EPB41L4A, FST, CBLIF, SYCP3, FOXN4, DAAM2, PLA2R1, TMEM63C, KLHL30, PKHD1, FOXL1, CXCR2,
SCN10A, GPAT2, CYP4F8, SLIT1, FAT4, MYH6, LOC440700, MYCNOS, LILRA4, CCL5, OSCP1, RSPH6A, SYCP2, TFF1, OSBPL1A, CNTN6, SLIT2, VLDLR, COX7A1, TFPI2, GPR84, TEDDM1, HYDIN, F10, MAP1S,
ADRA2C, KCNK7, SNCAIP, ASB2, SPAM1, DPEP3, CLCN1, STYXL2, LINC01816, PTX4, SEMA3G, SLC12A8, RAX, CORIN, ZNF135, DDC, ACMSD, PRG3, NRG2, PLA2G2F, SULF2, TMEM213, INMT, ATXN1, CSF2RB,
PGC, BMAL2, CELA2A, CEP170P1, TAFA2, MT3, KLF7, AFF3, TMEM278, KLF8, ACSS3, ZNF835, AP1M2, TNS3, PDLIM3, B3GNT7, CLIC6, PM20D1, TDRD10, CLMN, GSDMA, KRT9, SPSB1, RGMA, LORICRIN
